# ATM KD HUMAN GSE54268 SAMPLE 690

Organism: Homo sapiens
Source: KEA3, kinase perturbations GEO library
Content: genes that change after a single kinase is perturbed (GEO study)

Genes (417):
ALDH3A2 GCNT3 ETFB SLC46A3 BCKDHA FTH1P3 SNORA12 PFKFB4 MUC1 ACKR3 BHLHE40 UBE2D4 DBNDD1 CLCF1 PTOV1 CFD ACSL1 ACAA2 STC1 PCMTD1 SH3GLB2 IL6 TCTN1 WIPI1 WFDC2
KIF13B ATP6V0E2 AKR1C4 SLC6A14 CYP1A1 CLDN1 FAM234A POGLUT3 STC2 HMGCS2 DECR1 IL17C CRABP2 XIST HOXA10 CAT GLRX KLHL22 AKR1C2 GCHFR S100P BAIAP2L2 ARK2C CLDN7 TCN1
C5orf46 PTGS2 RNF44 CBLB IRX5 SQSTM1 RHBDD2 DECR2 CFB SCARNA9 MIR100HG H1-2 TMEM175 LPL CALB2 SLC16A5 TLR1 BSPRY ATP6V0A1 FHIP2B VASN NME3 ZFP90 NCCRP1 TP53INP1
SOD2 SEMA3C CITED2 PROM2 LOC644936 TNFRSF21 TST CXADR CYP24A1 PIR MAP1LC3B NMB ADGRF1 RGCC PPL MGMT NOX5 TRIM2 CRIP1 CHCHD10 RNA18S5 COL8A1 TMEM125 PCSK5 NQO1
HTATIP2 SPTSSA EPHX4 CEACAM6 LOX TRAPPC6A SLC16A4 GBP2 MGST2 TMEM45A ABCC3 RAB26 MBOAT7 PCED1B LAGE3 IRX3 NME4 TNFSF9 HS6ST2 ABCC2 GLS TMEM134 MALL SERPINB4 SLC38A2
IDH2 YPEL5 TMEM205 OXR1 GPX2 IDH1 NRBP2 SNORD13 GDPD3 TXNIP GABRE GDF15 AKR1C3 NDUFA3 CTXN1 MSLN PTK6 CLDN8 FTL ITM2C TMEM219 IRF2BPL SCPEP1 NINJ1 MARCKSL1
TENT5A PCOLCE2 P4HTM TMT1A CYP1B1 SMIM14 CXCL8 CNFN TTYH3 SCG5 S100A4 TIMP2 NPEPL1 HOXA5 TRIB2 IGFBP3 ARHGAP32 ERRFI1 S100A8 E2F2 ID3 PDGFC PI3 TMC6 FTH1
SLPI BAMBI PTPRK CYBA NOL3 GLRB CREBRF NHERF1 RAB40B BTG1 EPHX1 FABP4 MGP SLC25A37 NAT14 KLHL24 ECHDC3 TNFRSF11B GSE1 CHURC1 CPVL LYPD3 PKM CEACAM1 DPP7
SRGN KRT24 PLOD1 TSKU RAP1GAP NAMPT AKR1B10 YPEL3 TM7SF2 IGFBP6 PLAC8 RPL28 SEMA6A MXD4 ATP6AP1 CSGALNACT1 ITGB2 PON2 PCBD1 KRT80 ECH1 CST6 GLMP CD70 MFSD1
SAT1 COXFA4L3 SMIM19 EXT1 BHLHE41 KLK5 QPCT EPDR1 SERPINE2 NUCB1 BGN NUPR1 SIDT2 AZGP1 ALDH5A1 C1QTNF1 RARRES1 S100A7 BCL3 DNAL4 PDZK1IP1 SPOCK1 CYFIP2 SHROOM3 HOXA9
TNFAIP2 GPI SEL1L3 TMEM132A MSRB2 MFGE8 CXXC5 SOX4 FBP1 DDIT4L RHBDF1 SLITRK6 PADI4 LIMCH1 PINK1 PITX1 H2AC18 P3H2 SPRR1B TNC ATP6V1B1 HLA-B LCP1 COBL H2AC19
LCN2 TMEM42 LAPTM4B ANGPT1 KRTCAP3 ABCB6 TMEM139 FUT3 HBP1 CHD9 ARID5B MANSC1 GLB1L2 NUP210 PLCXD3 PAM KRT16P2 TMEM79 IMPA2 GABARAPL1 SPACA6 DENND2D ZFPM1 BNIP3L CELSR3
MVP ATOSA CTSD CYP4X1 ELF3 LRP3 AGR2 ROS1 ANKRD22 CD163L1 ARL14 ANPEP CHST15 EVPL PLPP2 TEAD2 CTSO BCL6 COX7A1 SLC33A2 LOC93622 PSCA KRT8 PGD ULK1
PAPPA MSRB1 KRT15 H2BC5 MAFB RERG CLN3 SH3PXD2B WNT5A FBXL16 FAP ANKRD33 CPA4 CA9 TMEM187 IFNGR1 ARSD CLCA2 DENND11 PNLIPRP3 SERPINH1 SLC35E2B MYEOV ZNF428 FBXO32
TBL1X H2AJ AKR1B1 PDK4 PLAAT4 LXN RNF24 CYB5A UBR5 SCOC SLC11A2 CLIC3 CTSH GNE ETFDH PTMS TNS3 OSGIN2 CYBRD1 NICN1 LY6E FXYD3 NIPSNAP1 CKLF CDC42EP4
LGALS7B RBM47 NOTCH3 HSPA1B BRI3 ASS1 S100A9 F12 SLC44A3 ERVMER34-1 PLAAT3 ELL2 MLLT11 PRSS8 PXDN SNCAIP GPNMB ALDH3A1 FGF2 SIX5 H2AC20 KYNU VGF ZC3H12A ACOX2
AKR1B15 NR4A2 ATP5MK SYNE4 GSTK1 MAPK3 SERPINA3 DEFB1 LEMD1 SPRR1A CD14 SIPA1L2 TMC4 HES4 CA2 NCOA7 CREG1
